Screen: Increased or decreased cancer cell sensitivity to activated cytotoxic T lymphocytes in MC38-OVA, cytotoxic T lymphocytes (CTLs)
Species: Mus musculus
Database: BioGRID ORCS
Description: Genes with a positive z-score confer resistance to cytotoxic T lymphocytes upon KO. Genes with a negative score confer sensitivity to cytotoxic T lymphocytes upon KO.
Cells: MC38-OVA (Colonic Adenocarcinoma Cell Line)
Setup: T cell exposure, 12 Days, cytotoxic T lymphocytes (CTLs)
Phenotype: cell proliferation
Library: mTKO (mouseTKO) (CRISPRn, knockout, Cas9)
Format: Pool, positive and negative selection
Genes scored: 19046
Analysis: DrugZ
Hit criterion: Score.2 (FDR) < 0.05
Study: Lawson KA (2020), PMID 32968282

Hits (125):
- Ptpn2 (protein tyrosine phosphatase, non-receptor type 2): Z-score -6.43
- Ndufaf4 (NADH:ubiquinone oxidoreductase complex assembly factor 4): Z-score -5.84
- Keap1 (kelch-like ECH-associated protein 1): Z-score -5.74
- Atg5 (autophagy related 5): Z-score -5.71
- Ndufaf6 (NADH:ubiquinone oxidoreductase complex assembly factor 6): Z-score -5.58
- Tab1 (TGF-beta activated kinase 1/MAP3K7 binding protein 1): Z-score -5.51
- Atg101 (autophagy related 101): Z-score -5.48
- Cox6c (cytochrome c oxidase subunit 6C): Z-score -5.48
- Acad9 (acyl-Coenzyme A dehydrogenase family, member 9): Z-score -5.42
- Rbck1 (RanBP-type and C3HC4-type zinc finger containing 1): Z-score -5.36
- Mapk1 (mitogen-activated protein kinase 1): Z-score -5.2
- Jun (Jun proto-oncogene, AP-1 transcription factor subunit): Z-score -4.92
- Ndufa13 (NADH:ubiquinone oxidoreductase subunit A13): Z-score -4.92
- Map3k7 (mitogen-activated protein kinase kinase kinase 7): Z-score -4.86
- Atg12 (autophagy related 12): Z-score -4.82
- Mars2 (methionine-tRNA synthetase 2 (mitochondrial)): Z-score -4.77
- Ndufb6 (NADH:ubiquinone oxidoreductase subunit B6): Z-score -4.73
- Itm2c (integral membrane protein 2C): Z-score -4.68
- Fitm2 (fat storage-inducing transmembrane protein 2): Z-score -4.65
- Ndufb8 (NADH:ubiquinone oxidoreductase subunit B8): Z-score -4.62
- Coa3 (cytochrome C oxidase assembly factor 3): Z-score -4.6
- Ric8a (RIC8 guanine nucleotide exchange factor A): Z-score -4.5
- Otulin (OTU deubiquitinase with linear linkage specificity): Z-score -4.49
- Klf16 (Kruppel-like transcription factor 16): Z-score -4.47
- Cox10 (heme A:farnesyltransferase cytochrome c oxidase assembly factor 10): Z-score -4.45
- Ikbkg (inhibitor of kappaB kinase gamma): Z-score -4.42
- Zfp106 (zinc finger protein 106): Z-score -4.42
- Tnfaip3 (tumor necrosis factor, alpha-induced protein 3): Z-score -4.4
- Wipi2 (WD repeat domain, phosphoinositide interacting 2): Z-score -4.4
- Mapkapk2 (MAP kinase-activated protein kinase 2): Z-score -4.4
- Ndufa9 (NADH:ubiquinone oxidoreductase subunit A9): Z-score -4.39
- Becn1 (beclin 1, autophagy related): Z-score -4.37
- Atg3 (autophagy related 3): Z-score -4.32
- Socs1 (suppressor of cytokine signaling 1): Z-score -4.32
- Cox18 (cytochrome c oxidase assembly protein 18): Z-score -4.29
- Gfm2 (G elongation factor, mitochondrial 2): Z-score -4.27
- Cox6b1 (cytochrome c oxidase, subunit 6B1): Z-score -4.25
- Junb (jun B proto-oncogene, AP-1 transcription factor subunit): Z-score -4.2
- Ndufaf7 (NADH:ubiquinone oxidoreductase complex assembly factor 7): Z-score -4.13
- H1f4 (H1.4 linker histone, cluster member): Z-score -4.09
- Ppp2r2a (protein phosphatase 2, regulatory subunit B, alpha): Z-score -4.03
- Slc25a32 (solute carrier family 25, member 32): Z-score -3.99
- Hsd17b10 (hydroxysteroid (17-beta) dehydrogenase 10): Z-score -3.96
- Pdss2 (prenyl (solanesyl) diphosphate synthase, subunit 2): Z-score -3.87
- Coq4 (coenzyme Q4): Z-score -3.82
- Rnf31 (ring finger protein 31): Z-score -3.81
- Smarca4 (SWI/SNF related, matrix associated, actin dependent regulator of chromatin, subfamily a, member 4): Z-score -3.79
- Traf2 (TNF receptor-associated factor 2): Z-score -3.78
- Mfn1 (mitofusin 1): Z-score -3.78
- Cbfa2t2 (CBFA2/RUNX1 translocation partner 2): Z-score -3.78
- Nedd8 (neural precursor cell expressed, developmentally down-regulated gene 8): Z-score -3.78
- Lipc (lipase C, hepatic type): Z-score -3.77
- Alox5 (arachidonate 5-lipoxygenase): Z-score -3.76
- Ddx59 (DEAD box helicase 59): Z-score -3.75
- Mrpl20 (mitochondrial ribosomal protein L20): Z-score -3.74
- Ndufb9 (NADH:ubiquinone oxidoreductase subunit B9): Z-score -3.74
- Atg10 (autophagy related 10): Z-score -3.73
- Emc8 (ER membrane protein complex subunit 8): Z-score -3.72
- Gsk3a (glycogen synthase kinase 3 alpha): Z-score -3.7
- Emc6 (ER membrane protein complex subunit 6): Z-score -3.67
- Atp13a1 (ATPase type 13A1): Z-score -3.66
- Ndufaf8 (NADH:ubiquinone oxidoreductase complex assembly factor 8): Z-score -3.65
- Ahsa1 (AHA1, activator of heat shock protein ATPase 1): Z-score -3.63
- Pik3c3 (phosphatidylinositol 3-kinase catalytic subunit type 3): Z-score -3.63
- Smox (spermine oxidase): Z-score -3.62
- Zer1 (zyg-11 related, cell cycle regulator): Z-score -3.61
- H2bc21 (H2B clustered histone 21): Z-score -3.61
- Prpf4 (pre-mRNA processing factor 4): Z-score -3.6
- Ikbkb (inhibitor of kappaB kinase beta): Z-score -3.6
- Mrps27 (mitochondrial ribosomal protein S27): Z-score -3.6
- Chchd1 (coiled-coil-helix-coiled-coil-helix domain containing 1): Z-score -3.6
- Scrib (scribbled planar cell polarity): Z-score -3.56
- Map2k7 (mitogen-activated protein kinase kinase 7): Z-score -3.55
- Lipt2 (lipoyl(octanoyl) transferase 2 (putative)): Z-score -3.55
- Ndufs5 (NADH:ubiquinone oxidoreductase core subunit S5): Z-score -3.55
- Ndufs1 (NADH:ubiquinone oxidoreductase core subunit S1): Z-score -3.55
- Adar (adenosine deaminase, RNA-specific): Z-score -3.54
- Gja4 (gap junction protein, alpha 4): Z-score -3.54
- Slc25a17 (solute carrier family 25 (mitochondrial carrier, peroxisomal membrane protein), member 17): Z-score 3.68
- Nup188 (nucleoporin 188): Z-score 3.68
- Sdcbp2 (syndecan binding protein (syntenin) 2): Z-score 3.74
- Spata31d1b (spermatogenesis associated 31 subfamily D, member 1B): Z-score 3.74
- Nbas (neuroblastoma amplified sequence): Z-score 3.74
- Wdr59 (WD repeat domain 59): Z-score 3.76
- Ap5z1 (adaptor-related protein complex 5, zeta 1 subunit): Z-score 3.78
- Ddx1 (DEAD box helicase 1): Z-score 3.8
- Exosc7 (exosome component 7): Z-score 3.85
- Ppp1r12a (protein phosphatase 1, regulatory subunit 12A): Z-score 3.89
- Sec13 (SEC13 homolog, nuclear pore and COPII coat complex component): Z-score 3.96
- Dnttip1 (deoxynucleotidyltransferase, terminal, interacting protein 1): Z-score 4
- Adra2a (adrenergic receptor, alpha 2a): Z-score 4.01
- Spata2 (spermatogenesis associated 2): Z-score 4.06
- Ino80 (INO80 complex subunit): Z-score 4.11
- Dusp3 (dual specificity phosphatase 3 (vaccinia virus phosphatase VH1-related)): Z-score 4.16
- Nanos2 (nanos C2HC-type zinc finger 2): Z-score 4.16
- Vstm4 (V-set and transmembrane domain containing 4): Z-score 4.16
- Ifngr1 (interferon gamma receptor 1): Z-score 4.19
- Ado (2-aminoethanethiol dioxygenase): Z-score 4.21
- Adam11 (a disintegrin and metallopeptidase domain 11): Z-score 4.37
- Syk (spleen tyrosine kinase): Z-score 4.4
- Arid3b (AT-rich interaction domain 3B): Z-score 4.41
- Smg7 (SMG7 nonsense mediated mRNA decay factor): Z-score 4.52
- Rbm15 (RNA binding motif protein 15): Z-score 4.56
- Suv39h1 (suppressor of variegation 3-9 1): Z-score 4.57
- Nploc4 (NPL4 homolog, ubiquitin recognition factor): Z-score 4.63
- Dusp9 (dual specificity phosphatase 9): Z-score 4.7
- L3mbtl3 (L3MBTL3 histone methyl-lysine binding protein): Z-score 4.76
- Wnt2 (WNT family member 2): Z-score 4.8
- Kmt2a (lysine (K)-specific methyltransferase 2A): Z-score 4.8
- Ppp6c (protein phosphatase 6, catalytic subunit): Z-score 4.84
- Tm9sf1 (transmembrane 9 superfamily member 1): Z-score 4.88
- Tapbp (TAP binding protein): Z-score 4.96
- Tlx2 (T cell leukemia, homeobox 2): Z-score 5.1
- Tradd (TNFRSF1A-associated via death domain): Z-score 5.1
- B2m (beta-2 microglobulin): Z-score 5.15
- Rps29 (ribosomal protein S29): Z-score 5.35
- Xpo1 (exportin 1): Z-score 5.48
- Mlst8 (MTOR associated protein, LST8 homolog (S. cerevisiae)): Z-score 5.9
- Tap1 (transporter 1, ATP-binding cassette, sub-family B (MDR/TAP)): Z-score 6.27
- Tnfrsf1b (tumor necrosis factor receptor superfamily, member 1b): Z-score 7.03
- Tap2 (transporter 2, ATP-binding cassette, sub-family B (MDR/TAP)): Z-score 7.81
- Tnfrsf1a (tumor necrosis factor receptor superfamily, member 1a): Z-score 8.5
- H2-K1 (histocompatibility 2, K1, K region): Z-score 8.69
- Fadd (Fas associated via death domain): Z-score 9.13
- Casp8 (caspase 8): Z-score 9.99
